Gene list: K562 AZ 960 10UM 24H
Species: Homo sapiens
Database: Enrichr library Sciplex Drug Perturbation Signatures 2025
Set type: genes differentially expressed after treatment with a drug or compound
Resource: https://jaspar.elixir.no/

Up-regulated or higher (500):
CBFB, MAPK1, ZNF292, FBXL20, CYTH1, GATA1, OAZ1, RNPS1, SUPT6H, EIF2S2, ATAD5, NSMCE2, ASH1L, FAM193A, CORO1C, LRRFIP2, TRIM37, BMPR2, KIF2C, BAZ2B, MICAL2, TPT1, IPO11, LGR4, SBNO1,
ZNF217, PSPC1, TTL, DCHS2, MEIS2, ZFAND3, GNAI3, CAPN15, ZNF721, ZFAND6, ASXL2, DNAJC1, EGFL8, SLC38A2, ZNF562, NR3C1, EEF2K, NABP1, CHST11, PPP3CB, PNKD, COPA, RERE, FYN, POLA1,
TMEM165, HSPA4, POLK, PPP1R12B, ANO6, KDM2B, TUSC3, RNF217, KDM2A, TAX1BP1, TCAIM, GOLGA2, SIMC1, PPP3CA, UBR2, ELP2, ADAM10, SIPA1L1, MARCHF7, INVS, UBE2D3, CUL4B, WIPF2, SSR2, PI4KA,
OGA, H2AZ2, CLASP2, HECTD4, PMEPA1, CNOT10, HBZ, NUFIP2, PPM1H, HSD17B11, PTPRH, SAMD4A, NRIP1, PIAS1, RCC1, ANK3, RICTOR, RTN3, ANKIB1, EPB41, TCF7L2, UBE2D2, TOP1, MDH1, PCMTD1,
FAM177A1, JMJD1C, AEBP2, USP47, GALNT5, CDC27, HIRA, DDB1, OSBPL6, SLC2A1, RBBP6, MAD1L1, H2BC15, SLC11A2, MKLN1, RYBP, ARFGEF2, SLC35E3, TRIM44, PHACTR2, CD58, KLF3, LRIG1, BAG4, SLC6A9,
SNX8, TFF1, COPE, SH3GL1, FAT1, N4BP2L2, ERV3-1, FOXP1, ZCCHC7, MRPL13, SMG1, FAXDC2, USP8, ANKRD17, SLCO2B1, MYH9, CDC42BPA, EZH1, ANK1, NEB, KRT19, FNBP1, CLEC16A, ZC3HAV1, APPBP2,
ADAMTS6, FYCO1, CUX1, GTF2B, CDT1, USP37, SCYL2, KIF1B, TGFBR3, COG5, MAP2K5, CCNI, TMEM164, DST, STAG2, SMC4, SLC33A1, MMAB, PPP2CB, BRAF, MICU1, TAF13, SLC25A25, USP9X, TTLL10,
TBL1X, MAN1A1, MXI1, SPECC1, JARID2, BAZ2A, TAOK1, TRNAU1AP, ILRUN, AGO3, MAML2, VEPH1, CSNK1A1, HOMER2, TSC22D2, PTTG1IP, EXOC2, CAPZA2, ZSWIM8, KANSL1, UBAP2, FOXO3, SUSD1, CROCC, ELAPOR2,
RAB31, RUNX1, WHRN, ITSN1, PPP2R2A, MARK3, LRP1B, ANO10, MSH3, NCOA3, KRT18, KPNA6, TTC17, XIAP, GOLGA4, XPR1, ZBTB35, FLNA, HIBCH, ADAT1, FMNL3, ERC1, WDR33, ROCK1, RAB27A,
PABPC1, AFTPH, ATXN7L1, SNX13, ZNF609, CERT1, MARCHF3, MORF4L2, PLEC, ZBTB38, KMT2E, ZFPM2, GRB2, RNF145, TSPAN5, PPIA, SORCS1, PCBD2, NCOA6, LMNA, TXNRD1, LRCH3, ELP4, CAPN2, EIF4B,
PCYT1A, POLR2A, ACVR1, GCN1, VAPA, AVL9, SEPTIN7, ACSM3, KDM6A, CDK13, FBXO11, NKTR, CHORDC1, FAM168A, PDS5A, CLIC1, DNAJC9, FOCAD, FAM178B, ACER3, ABI1, HLCS, REV3L, EVI5, SFPQ,
STRN, SPTA1, PICALM, ST3GAL3, EIF4G3, GPHN, HS2ST1, VWA8, ARIH1, KEL, MED13L, TANC2, RCOR3, TSPAN13, ATP13A3, MAP3K14, GTF2IRD1, ITGA5, ADNP, NUP188, MRTFA, BACH2, ATP6V1D, PHF21A, DNAH14,
TRIM28, MTPN, CLIP2, RNF111, KDM5B, ANKS1A, RPL32, RBM10, MFSD12, OTUD4, PLS1, USP34, AFF4, CPEB4, CEP350, ASAP1, CDYL, GGPS1, LRPPRC, SKA2, RPS6KC1, TJP1, SLC25A36, USP15, NSD3,
SLC9D1, MGAT5, IGF2BP3, SRGAP2, MYO9B, MBNL2, BCAS3, CSTPP1, PRR11, RAB10, SNX29, AGPAT4, RNF216, GAB2, CCDC12, CNOT4, CLSTN1, LTBP1, TNRC6B, SLC38A6, ZNF791, CLIC4, TFPI, TRIP4, TYW1,
RAI14, FAM13B, SPATS2, ZNF195, ACYP2, ZNFX1, GPR75-ASB3, TMEM168, FAM120B, SEPTIN11, CDK8, MOB3B, DCAF10, MAP4, CAVIN1, MAPKAPK2, TCF20, GALK2, TMEM209, PDE8A, DIP2A, SLC25A37, AKIRIN1, AAK1, ELOF1,
UBE3C, PPM1G, RFC3, RPLP1, MACROH2A1, KIF13B, AGAP3, SNRPD3, UBE2Z, GYPE, MYSM1, HECTD1, SLC25A13, CENPP, ATP2B1, ABHD5, CDK19, KLHDC10, TMOD3, CCDC32, CREB5, UHMK1, SMG6, NIPBL, CELF1,
GNGT1, COP1, OTUD7B, PRKCA, BMPR1A, VTI1A, SPPL2A, SEC31A, MMP12, RACK1, MYO1D, DNAJC6, NFAT5, AK1, NANS, RPS11, RELN, RNF38, BRIP1, MRPS10, HERC1, SSBP2, WDR20, SMIM44, YTHDF2,
PSMD5, ABI2, VIRMA, NSD2, AFDN, TMEM263, RPL15, GFOD1, CDC73, FNBP1L, NMT1, KIAA0232, LRRC23, AKR1A1, VPS53, POU2F1, DNAH8, SND1, NPRL3, SPRED2, MED15, S100PBP, RBM20, SSBP3, RAB5A,
RPRD2, TAOK3, TOM1L2, SIK3, PIKFYVE, DENND1B, PTAR1, RHCE, REEP5, PPM1B, FAR1, ARHGAP24, SELENOF, CRK, TRPS1, SLC39A6, MTF2, TNPO1, LCORL, RPS6KA3, HARS1, MACC1, CAMTA1, TRIM33, GALNT15,
DCP1A, PEAK1, RLF, ARID4B, GIPC2, TOR1AIP1, BIRC6, VPS26C, HYCC1, HNRNPLL, WDR44, GDNF, TBL1XR1, NFE2L1, COMMD1, CREB3L1, RAB2A, MPHOSPH8, RAPGEF2, NF1, PKN2, RPL13A, MYLIP, TLK1, GTF3C1

Down-regulated or lower (499):
ABCC4, ABCF1, ABHD2, ABL1, ACACA, ACSL3, ACSS2, ACTN4, ADAMTS14, ADAMTS3, ADGRB3, ADGRE2, ADGRE5, ADGRV1, AFG2A, AGAP1, AHCTF1, AHCYL1, AIG1, AKAP10, AKAP9, ALDH1A2, ALMS1, ANGPT1, ANP32A,
ANP32B, ANTXR2, AOPEP, AP3B1, APLP2, ARHGAP11A, ARHGAP17, ARHGAP6, ARIH2, ARL15, ASH2L, ATAD2, ATF7IP2, ATG10, ATG7, ATP11A, ATP2A3, ATP6V0A2, ATXN2, AZIN1, B2M, BAIAP2L1, BAZ1B, BCAT1, BCL2L1,
BLM, BMP2K, BRIX1, BSG, BUB1, CADM2, CALR, CANX, CAPRIN1, CARS1, CASS4, CBFA2T3, CBX5, CCDC57, CCT6A, CD46, CDC40, CDC42, CDC5L, CDIN1, CDK5RAP2, CDK7, CDKAL1, CDR2, CENPF,
CENPI, CEP192, CEP83, CERS6, CFAP161, CHD4, CHD8, CLCN3, CLCN7, CLIC2, CMTM4, CNTNAP2, COG4, COMT, CORO2A, CPEB1, CPED1, CRADD, CREB3L2, CREG1, CRKL, CSE1L, CTBP2, CTPS2, CTSC,
CYRIB, DAPK1, DARS1, DDX50, DEK, DENND1A, DIAPH1, DNA2, DNAJC11, DNAJC2, DNAJC3, DOCK11, DOCK8, DOCK9, DSG2, DYNC2I1, E2F3, ECE1, ECHDC1, ECPAS, EGFL7, EIF2B3, EIF3H, EIF3M, EIF4G1,
ELOVL5, ENO1, ENOSF1, EPHB6, ERI1, ERI3, ERP44, ESF1, EXOC5, EXOSC10, FAF1, FAM13A, FANCI, FASN, FBXL5, FBXO46, FCHO1, FCHSD2, FDPS, FHIT, FKBP5, FKBP8, FLNB, FN1, FNBP4,
FOXJ3, FOXK2, FTL, FUCA2, GABRE, GAPDH, GART, GDA, GFPT1, GMPR, GNAQ, GNPDA1, GOT2, GPATCH4, GPBP1, GPC5, GSE1, GTF2H3, GTPBP10, H3C4, HBG2, HBS1L, HDAC7, HDLBP, HIP1,
HIPK2, HIPK3, HMGCR, HNRNPC, HNRNPR, HNRNPU, HP1BP3, HSP90AA1, HSP90AB1, HSP90B1, HSPA5, HSPA9, HSPD1, IBTK, IGF2BP2, IMMP2L, IPO7, ITCH, ITFG1, ITGB1, JAK1, KCNQ5, KCTD3, KHDRBS1, KIAA0319L,
KIF13A, KIF15, KLHL20, KTN1, L2HGDH, LAPTM4B, LARP1, LARS1, LCMT1, LDAH, LDHA, LDLR, LMBR1, LNPEP, LOC112694756, LPIN1, LRBA, LRP8, LRRC8B, LRRFIP1, LTBP4, LYPLA1, LYRM4, LYRM7, MACF1,
MAGI3, MAN1A2, MAP3K20, MAP3K5, MARCHF6, MBNL1, MCAM, MCM3AP, MDM2, MDM4, MDN1, MECR, MED24, MELK, METAP1, METTL15, METTL8, MICAL3, MKI67, MLLT10, MND1, MPV17, MRPS18B, MRRF, MRTFB,
MRTO4, MSI2, MSN, MTA3, MTCL2, MTHFD1L, MTR, MUSK, MYO16, MYO1E, NAA15, NALF1, NAPG, NARS2, NCALD, NCBP1, NDC1, NDUFA10, NDUFAF6, NEMF, NFIA, NFYC, NMU, NOC2L, NONO,
NOP2, NOP58, NPM1, NSD1, NSUN2, NUP107, NUP153, NUP155, NUP160, NUP210, NUP62CL, NUP98, NVL, OGDH, OGFOD3, OSBPL3, P2RX1, P4HA1, P4HB, PAK1IP1, PARD3, PARP4, PARPBP, PAXIP1, PCDH9,
PDIA3, PDSS2, PEX6, PFKFB3, PFKFB4, PGM3, PHC3, PIBF1, PIEZO1, PIK3CB, PITPNA, PKIB, PKP4, PLCB1, PLCD1, PLCL1, PMM2, PNISR, POFUT3, POFUT4, POLH, POLR1A, POLR3E, POM121C, POU6F2,
PPA2, PPARGC1B, PPIB, PPIP5K2, PPP1R9B, PPP2R5C, PRELID2, PRKAR1B, PRKCB, PRKCSH, PRKDC, PRKRIP1, PRKX, PRPF40A, PRRC2C, PSMA1, PTK2B, PTMA, PTPN2, PTPN7, PUS7, PUS7L, QKI, QPCTL, R3HDM1,
R3HDM2, RAB11FIP1, RAB27B, RAB3GAP2, RABEPK, RANBP1, RAVER1, RBBP8, RBL2, RBMX, RC3H2, REPS1, RILPL1, RNASE3, ROCK2, RPL11, RPL30, RPS5, RRBP1, RTN4, RUFY2, SACK1A, SAMSN1, SCAF4, SCMH1,
SCN9A, SEC13, SEL1L3, SEMA3A, SEMA4B, SENP6, SERBP1, SERGEF, SERPINB6, SERPINB9, SET, SF3A3, SFSWAP, SFXN1, SGMS1, SH3D19, SHCBP1, SIL1, SLA2, SLC25A17, SLC2A3, SLC39A11, SLC6A6, SLC7A11, SMARCA4,
SMCHD1, SMU1, SMYD2, SMYD3, SNTA1, SNX25, SOS1, SOX6, SPG11, SPIDR, SQLE, SRP72, SRPK1, SRPK2, SRRM2, ST6GAL1, STAT5A, STAT5B, STK24, STON2, STT3A, STT3B, STXBP5, STYXL1, SUCLG2,
SUMF1, SUSD6, TAF15, TAF3, TAF4B, TASP1, TBC1D4, TCAF1, TCP1, TENT2, TFB1M, TFCP2, TFRC, TGFBR1, THADA, TIAM2, TIMP1, TM9SF4, TMCC1, TMEM117, TMEM131L, TNFAIP8, TNFRSF10B, TNFRSF1B, TOMM20,
TOP2A, TPCN1, TPR, TPST2, TRA2A, TRAP1, TRAPPC9, TRIM14, TRNT1, TRRAP, TTC28, TTC7B, TTI1, TUBA1B, TUBB, TXLNA, UBA2, UBA6, UBE2K, UBE4B, UBR5, UNKL, UQCC1, URB1, VCL,
VEZT, VHL, VPS13D, VWDE, WDR12, WDR36, WDTC1, WRN, WWOX, XPO4, XRCC5, YES1, YIPF6, YTHDC1, YWHAB, ZDHHC14, ZEB2, ZMYND8, ZNF121, ZNF496, ZNF789, ZNRF1, ZNRF3, ZRANB2
